Silenced gene: ZFR2
Species: Homo sapiens
Database: CM4AI KOLF21J CRISPRi Gene Perturbation Atlas, Harmonizome

Up-regulated genes (302):
ACCS, ACER1, ACOX2, ACTG2, ACTL8, ADAMTSL5, ADGRG3, ADH1C, AGER, AHSG, AKR1B10, AKR1D1, ALDH3B1, ALKAL1, ALOX5AP, ALX4, ANGPTL7, ARL13A, ASCL1, ASIC4, ASTL, ATG4A, ATP6V0A4, B3GNT4, B3GNT9,
BANK1, C1GALT1C1L, C1orf141, C5orf58, C6orf58, C9, CABP4, CASQ1, CASQ2, CCR3, CCT6B, CD19, CD80, CDX2, CEACAM19, CFAP45, CFAP54, CHRDL2, CIBAR1, CLCN3, CLCNKA, CLCNKB, CLDN9, CLINT1, CNTD1,
COMMD5, COXFA4L2, CPA2, CPHXL2, CPLANE2, CPS1, CRADD, CREG2, CRYBA1, CSDC2, CSF1R, CSMD3, CSNK2A3, CUL2, CUZD1, CXCL14, CYP2C18, DDX25, DEFB108B, DERL1, DNM2, DRC1, DUSP8, DYNAP, EFCAB3,
EIF2S2, EIF4ENIF1, ELFN1, ELOVL5, EMC9, ENTHD1, EPB42, EPHA2, ERICH6B, F2RL2, FAM107A, FAM228A, FAM43B, FBLIM1, FBP1, FBXO38, FBXO39, FCRL5, FNDC11, FNDC8, FNDC9, FOXI3, FOXN4, GABRB1, GALNT8,
GDF10, GDF9, GFI1B, GIP, GJD3, GNPTG, GOLGA6B, GPR12, GPR78, GRK3, GRM6, GUCY1B1, HADHA, HAO2, HAT1, HDGF, HLA-DQB2, HOXD9, ICAM4, IFT25, IL11RA, IL17RA, IL19, IL4I1, IL6,
ILKAP, IMPG1, KATNAL2, KATNBL1, KCNS2, KIF19, KLF4, KLHL17, KLHL34, KRT17, KRTAP4-1, KRTAP5-5, KTN1, LBX2, LCLAT1, LMOD2, LOC122539214, LOC124902694, LRRC28, LRRC70, LRRC9, LY6G5C, MAB21L1, MAGED4, MAJIN,
MARCHF7, MBLAC1, MEI1, MFNG, MGARP, MGAT1, MICA, MINAR2, MMACHC, MMP28, MPO, MPPE1, MPST, MST1, MUC6, MXRA8, MYBPC1, MYL7, MYO16, MYO1G, NACA2, NCCRP1, NDST4, NDUFB9, NEGR1,
NOD2, NOS1AP, NOS2, NPIPB11, NPIPB8, NPR3, NT5DC1, OPA1, OR2A2, OR2B6, OR56A1, ORM2, P2RY8, PARP9, PATE2, PDE6A, PDE9A, PFDN1, PGA5, PGAM4, PGP, PIWIL4, PLAAT4, PLCD1, PLCD4,
PLEKHM3, PLIN1, PLIN5, PNLDC1, POU4F1, PRR15L, PRR18, PSG9, PSMA8, PSORS1C1, PTPN7, QSOX1, R3HDM4, RAB36, RAB7A, RAD54B, RANBP1, RASSF9, RBM24, REC114, RGPD4, RNF17, RNF222, RPA4, RPS6KA2,
RRH, S100A14, S100P, SBF1, SCN4A, SCRT2, SERPINA10, SERPINB5, SGCB, SGPL1, SIGLEC7, SLC12A5, SLC16A11, SLC2A7, SLC34A1, SLC40A1, SLC67A1, SLC6A1, SLC6A4, SLC9A2, SMIM14, SMIM47, SMS, SOX13, SP140,
SPATA22, SPATA24, SPINK13, SPINK4, SPMIP2, SPNS2, SRMS, SSTR5, STAB1, STING1, STOML3, STRC, SVOPL, SYNE3, SYT15, SYTL4, TAF15, TAGAP, TBX6, TCL1A, TDRD9, TENT5D, TEX19, THOC7, TMEM106A,
TMEM151A, TMEM176B, TMEM190, TMEM236, TPBGL, TREML4, TRIM17, TRIM34, TRMU, TSPAN14, TTC9B, UGT2B4, ULK2, USP12, VRTN, VWA3A, XPNPEP2, ZBED8, ZIC4, ZNF285, ZNF547, ZNF579, ZNF646, ZNF782, ZNF888,
ZNF98, ZPLD1
